LJP007 HEPG2 24H-KIN001-244-10
Homo sapiens, Enrichr library LINCS L1000 Chem Pert

Set type: genes differentially expressed after treatment with a drug or compound
Resource: https://clue.io/

Up-regulated or higher (43):
HAL SCNN1A GRAMD1C SFXN3 TM9SF3 NRN1 LRP10 ZIC1 SQSTM1 F2RL1 QPCT FLG PROM1 KDM5A SKAP2 LORICRIN ARG1 MAFF PRKD1 CRISPLD2 WLS ANK3 HSD17B11 PDZK1IP1 GBP2
SPINK1 MME FAM3C SPATA20 BBX SLC26A2 SRPX IGF1R ERBB3 BHLHE41 ACSL5 GPR137B ITGBL1 DUSP6 SRC DDX17 VNN1 PLBD1

Down-regulated or lower (27):
NEBL, PGAM1, NPTX1, CEBPA, TBC1D9, ALOX5, CD24, OLFM1, SPRR3, TRIP13, GINS2, RBP1, SKP2, SCD, CLIC3, MCAM, CDH2, CDC20, SERPINF1, CLU, PRDX2, NPY1R, TBX3, NPRL2, CCNA2,
VSNL1, S100A8
